Set: Lapatinib ditosylate_HCT15
Species: Homo sapiens
Database: Harmonizome dataset Tahoe Therapeutics Tahoe 100M Perturbation Atlas
Description: Lapatinib ditosylate perturbation in HCT15 cell line (Tahoe Therapeutics)
Set type: drug perturbation
Association: gene-drug perturbation associations by differential expression of gene following drug perturbation
Measurement: gene expression by RNA-seq

Increased expression (100):
- GBE1 (1,4-alpha-glucan branching enzyme 1)
- HSP90AA1 (heat shock protein 90 alpha family class A member 1)
- INTS6 (integrator complex subunit 6)
- EGR1 (early growth response 1)
- SPTAN1 (spectrin alpha, non-erythrocytic 1)
- IMMP2L (inner mitochondrial membrane peptidase subunit 2)
- CEMIP2 (cell migration inducing hyaluronidase 2)
- PABPC1 (poly(A) binding protein cytoplasmic 1)
- TMSB10 (thymosin beta 10)
- LRRC23 (leucine rich repeat containing 23)
- NDRG1 (N-myc downstream regulated 1)
- CTBP2 (C-terminal binding protein 2)
- ZSWIM6 (zinc finger SWIM-type containing 6)
- HSPA8 (heat shock protein family A (Hsp70) member 8)
- CRIM1 (cysteine rich transmembrane BMP regulator 1)
- POTEF (POTE ankyrin domain family member F)
- FHIT (fragile histidine triad diadenosine triphosphatase)
- EEF1A1 (eukaryotic translation elongation factor 1 alpha 1)
- RIPK1 (receptor interacting serine/threonine kinase 1)
- MT2A (metallothionein 2A)
- P4HA1 (prolyl 4-hydroxylase subunit alpha 1)
- PIK3R3 (phosphoinositide-3-kinase regulatory subunit 3)
- PCBP2 (poly(rC) binding protein 2)
- BAIAP2 (BAR/IMD domain containing adaptor protein 2)
- APLP2 (amyloid beta precursor like protein 2)
- BNIP3L (BCL2 interacting protein 3 like)
- SLC9A1 (solute carrier family 9 member A1)
- MCL1 (MCL1 apoptosis regulator, BCL2 family member)
- POLR2A (RNA polymerase II subunit A)
- HIVEP2 (HIVEP zinc finger 2)
- ENO1 (enolase 1)
- PFKFB4 (6-phosphofructo-2-kinase/fructose-2,6-biphosphatase 4)
- EEF2 (eukaryotic translation elongation factor 2)
- MACROD2 (mono-ADP ribosylhydrolase 2)
- SECISBP2 (SECIS binding protein 2)
- PTMA (prothymosin alpha)
- RUNX1 (RUNX family transcription factor 1)
- ABHD5 (abhydrolase domain containing 5, lysophosphatidic acid acyltransferase)
- TGFB1 (transforming growth factor beta 1)
- FOS (Fos proto-oncogene, AP-1 transcription factor subunit)
- SLC12A2 (solute carrier family 12 member 2)
- SLC16A3 (solute carrier family 16 member 3)
- EIF4G2 (eukaryotic translation initiation factor 4 gamma 2)
- PFKFB3 (6-phosphofructo-2-kinase/fructose-2,6-biphosphatase 3)
- DNAJA1 (DnaJ heat shock protein family (Hsp40) member A1)
- EFNB2 (ephrin B2)
- RAB7A (RAB7A, member RAS oncogene family)
- JUN (Jun proto-oncogene, AP-1 transcription factor subunit)
- RCC1 (regulator of chromosome condensation 1)
- ATP1A4 (ATPase Na+/K+ transporting subunit alpha 4)
- TIMP2 (TIMP metallopeptidase inhibitor 2)
- TPI1 (triosephosphate isomerase 1)
- SLC2A1 (solute carrier family 2 member 1)
- RPL23 (ribosomal protein L23)
- DNAJB1 (DnaJ heat shock protein family (Hsp40) member B1)
- TXNIP (thioredoxin interacting protein)
- ASS1 (argininosuccinate synthase 1)
- GPC5 (glypican 5)
- TLN1 (talin 1)
- BZW2 (basic leucine zipper and W2 domains 2)
- SEMA4A (semaphorin 4A)
- HOMER1 (homer scaffold protein 1)
- CCNYL1 (cyclin Y like 1)
- PPP1R15A (protein phosphatase 1 regulatory subunit 15A)
- MYH9 (myosin heavy chain 9)
- KLHL29 (kelch like family member 29)
- NABP1 (nucleic acid binding protein 1)
- FOSB (FosB proto-oncogene, AP-1 transcription factor subunit)
- NR4A3 (nuclear receptor subfamily 4 group A member 3)
- TPT1 (tumor protein, translationally-controlled 1)
- FBXO32 (F-box protein 32)
- LARGE1 (LARGE xylosyl- and glucuronyltransferase 1)
- TRIM72 (tripartite motif containing 72)
- GLS2 (glutaminase 2)
- STPG4 (sperm-tail PG-rich repeat containing 4)
- KDM3B (lysine demethylase 3B)
- ATF3 (activating transcription factor 3)
- SGMS2 (sphingomyelin synthase 2)
- HSPH1 (heat shock protein family H (Hsp110) member 1)
- LMNA (lamin A/C)
- SFPQ (splicing factor proline and glutamine rich)
- DIP2C (DIP2 acetate--CoA ligase C (putative))
- NCOR2 (nuclear receptor corepressor 2)
- CMIP (c-Maf inducing protein)
- SLC6A6 (solute carrier family 6 member 6)
- ARRDC3 (arrestin domain containing 3)
- TANC2 (tetratricopeptide repeat, ankyrin repeat and coiled-coil containing 2)
- ERN1 (endoplasmic reticulum to nucleus signaling 1)
- SEPTIN9 (septin 9)
- RPL21 (ribosomal protein L21)
- ACTG1 (actin gamma 1)
- HDAC4 (histone deacetylase 4)
- ZC3HAV1 (zinc finger CCCH-type containing, antiviral 1)
- PRKCA (protein kinase C alpha)
- CLU (clusterin)
- FAM107B (family with sequence similarity 107 member B)
- NUFIP2 (nuclear FMR1 interacting protein 2)
- KITLG (KIT ligand)
- ATP1B3 (ATPase Na+/K+ transporting subunit beta 3)
- EPAS1 (endothelial PAS domain protein 1)

Decreased expression (100):
- HSPA5 (heat shock protein family A (Hsp70) member 5)
- HSP90B1 (heat shock protein 90 beta family member 1)
- SCD (stearoyl-CoA desaturase)
- AHNAK (AHNAK nucleoprotein)
- TXNRD1 (thioredoxin reductase 1)
- FTL (ferritin light chain)
- ERRFI1 (ERBB receptor feedback inhibitor 1)
- TPM4 (tropomyosin 4)
- GOLGA4 (golgin A4)
- DDX17 (DEAD-box helicase 17)
- RRBP1 (ribosome binding protein 1)
- YWHAZ (tyrosine 3-monooxygenase/tryptophan 5-monooxygenase activation protein zeta)
- PNISR (PNN interacting serine and arginine rich protein)
- SETD5 (SET domain containing 5)
- GAPDH (glyceraldehyde-3-phosphate dehydrogenase)
- ARL6IP1 (ARL6 interacting reticulophagy regulator 1)
- RBM39 (RNA binding motif protein 39)
- RBM25 (RNA binding motif protein 25)
- TBC1D22A (TBC1 domain family member 22A)
- EIF1 (eukaryotic translation initiation factor 1)
- MED13L (mediator complex subunit 13L)
- PPP2R2A (protein phosphatase 2 regulatory subunit Balpha)
- PAN3 (poly(A) specific ribonuclease subunit PAN3)
- SYNCRIP (synaptotagmin binding cytoplasmic RNA interacting protein)
- JMJD1C (jumonji domain containing 1C)
- SEC31A (SEC31 homolog A, COPII component)
- RBPJ (recombination signal binding protein for immunoglobulin kappa J region)
- LOC112694756 (uncharaterized LOC112694756)
- NFAT5 (nuclear factor of activated T cells 5)
- HSPA9 (heat shock protein family A (Hsp70) member 9)
- APBB2 (amyloid beta precursor protein binding family B member 2)
- GARS1 (glycyl-tRNA synthetase 1)
- CNOT2 (CCR4-NOT transcription complex subunit 2)
- ZFAND3 (zinc finger AN1-type containing 3)
- EIF3A (eukaryotic translation initiation factor 3 subunit A)
- MATR3 (matrin 3)
- COPB1 (coat protein complex I subunit beta 1)
- FDPS (farnesyl diphosphate synthase)
- LMAN1 (lectin, mannose binding 1)
- PGK1 (phosphoglycerate kinase 1)
- WSB1 (WD repeat and SOCS box containing 1)
- PJA2 (praja ring finger ubiquitin ligase 2)
- PLAUR (plasminogen activator, urokinase receptor)
- CTNND1 (catenin delta 1)
- TNKS (tankyrase)
- IARS1 (isoleucyl-tRNA synthetase 1)
- TM9SF3 (transmembrane 9 superfamily member 3)
- ERO1A (endoplasmic reticulum oxidoreductase 1 alpha)
- LCORL (ligand dependent nuclear receptor corepressor like)
- OGA (O-GlcNAcase)
- ACBD3 (acyl-CoA binding domain containing 3)
- RAD21 (RAD21 cohesin complex component)
- GFPT1 (glutamine--fructose-6-phosphate transaminase 1)
- ARID4B (AT-rich interaction domain 4B)
- GOLGB1 (golgin B1)
- TNFRSF10B (TNF receptor superfamily member 10b)
- VMP1 (vacuole membrane protein 1)
- TMEM41B (transmembrane protein 41B)
- SLC25A36 (solute carrier family 25 member 36)
- CANX (calnexin)
- LUC7L3 (LUC7 like 3 pre-mRNA splicing factor)
- RAB5A (RAB5A, member RAS oncogene family)
- NF1 (neurofibromin 1)
- STRN3 (striatin 3)
- ROCK1 (Rho associated coiled-coil containing protein kinase 1)
- RPS6 (ribosomal protein S6)
- ZNF292 (zinc finger protein 292)
- CSDE1 (cold shock domain containing E1)
- UBE2D3 (ubiquitin conjugating enzyme E2 D3)
- TOP2A (DNA topoisomerase II alpha)
- KPNB1 (karyopherin subunit beta 1)
- BRWD3 (bromodomain and WD repeat domain containing 3)
- CD2AP (CD2 associated protein)
- BIRC6 (baculoviral IAP repeat containing 6)
- RARS1 (arginyl-tRNA synthetase 1)
- ANKRD11 (ankyrin repeat domain 11)
- SRP54 (signal recognition particle 54)
- YME1L1 (YME1 like 1 ATPase)
- HSPD1 (heat shock protein family D (Hsp60) member 1)
- COPB2 (coat protein complex I subunit beta 2)
- DSCAM (DS cell adhesion molecule)
- TAS2R14 (taste 2 receptor member 14)
- AFF4 (ALF transcription elongation factor 4)
- NPM1 (nucleophosmin 1)
- SLCO1B3 (solute carrier organic anion transporter family member 1B3)
- MSMO1 (methylsterol monooxygenase 1)
- ARL5B (ARF like GTPase 5B)
- ARF4 (ARF GTPase 4)
- ARHGAP5 (Rho GTPase activating protein 5)
- COPA (coat protein complex I subunit alpha)
- INSIG2 (insulin induced gene 2)
- ZMYM2 (zinc finger MYM-type containing 2)
- RPL4 (ribosomal protein L4)
- CSNK1A1 (casein kinase 1 alpha 1)
- RLF (RLF zinc finger)
- TAF1D (TATA-box binding protein associated factor, RNA polymerase I subunit D)
- PRKRIP1 (PRKR interacting protein 1)
- USP34 (ubiquitin specific peptidase 34)
- NPEPPS (aminopeptidase puromycin sensitive)
- BLZF1 (basic leucine zipper nuclear factor 1)
